Gene list: Mancr Bromodomain Plays Abilities GSE145081 1
Species: Homo sapiens
Database: Enrichr library RNAseq Automatic GEO Signatures Human
Study: GSE145081
Set type: genes differentially expressed between conditions of a GEO RNA-seq study

Up-regulated or higher (250):
AC011330.5, AC027682.1, AC090094.1, ACAA1, ACACA, ADARB1, ADGRG6, ADGRL2, ADGRV1, ADM, AF011889.5, AHDC1, AKIRIN1, AKT3, AL356053.1, ALPP, AMDHD2, ANK3, ANKHD1-EIF4EBP3, ANKRD22, ANKZF1, AP1S3, ARHGEF10L, ARID5B, ARLN,
ARSJ, ARVCF, ATP7A, B4GALT4, BANF1, BANK1, BDNF, BLTP1, BRWD3, BZW1P2, C1QTNF6, C22orf46P, C5orf46, CABLES1, CCDC191, CDH1, CDH2, CDH7, CES4A, CFAP70, CGN, CHAD, CLDN1, CLIP3, CLSTN3,
CNOT12, COL4A5, COL5A2, CPT1B, CSGALNACT1, CTC-471F3.5, CTD-3138B18.4, CYB561D1, CYP2D6, CYRIB, DCBLD1, DHCR7, DLEC1, DNAAF11, DNASE1, DNHD1, DPCD, DUSP16, EGFL7, EHBP1L1, EHF, EME2, EPB41L1, ERBB2, ERBB3,
ERG28, ERLIN2, ESYT2, FABP4, FANK1, FDPS, FGFBP1, FMO4, FNBP1P1, FSBP, FUCA1, G3BP2, GALR1, GBA1, GMIP, GOLGA8A, GPR137, GPR87, GPRC5A, GRAMD2B, GSDMC, GSE1, H3-3A, H3P6, HCN3,
HECTD4, HMGCR, HMGCS1, HSDL1, IGSF9, IL7R, INSIG1, IQCE, IQCN, ITGB8, ITPKB, ITPR1, ITSN1, JPH2, KATNIP, KCND1, KCNU1, KCTD18, KDM3A, KHNYN, KIAA0232, KIAA0319L, KMT2C, L3MBTL1, LDB1,
LDOC1, LINC00431, LIPH, LPAR6, LRATD1, LYST, MADD, MARVELD2, MEGF8, MET, MSMO1, MTHFR, MVK, MXRA8, MYH15, MYPN, NAALADL2, NABP1, NBEA, NBPF11, NBPF12, NEDD9, NEK11, NETO1, NOMO3,
NPEPPS, NT5C2, NUTM2D, OLFML3, OPN3, OR7E91P, P3H4, PAK3, PAM, PAQR6, PAQR8, PCDHA2, PCSK7, PDCD6, PEX11A, PI3, PIGG, PIK3C2B, PLPP3, PLXNB1, PMFBP1, PPP1R12B, PPP1R16A, PRICKLE4, PRKCA,
PRR15L, PRSS36, PRSS8, PTPMT1, PTPN13, PYGO2, RAB11FIP4, RAB27B, RABEP1, RABL2A, RAI2, RAMP1, RDH11, RGL2, RNASET2, RNF24, ROS1, RP11-124D2.7, RP11-43F13.1, RP11-81A22.5, RP11-864I4.1, RPTOR, RSPH1, SAMD4A, SAT1,
SATB1, SBNO1, SCN9A, SCX, SEMA3C, SERPINB4, SERPINB7, SGSH, SGSM2, SLC16A3, SLC22A5, SLC26A1, SLC26A11, SLC2A12, SLC37A1, SLX1A, SMAP1, SOD3, SORBS2, SPATA17, SPATC1, SPTLC3, SPTSSB, SQLE, SRPK3,
SUSD1, SYTL2, TADA2B, TANC2, TBC1D10C, TBC1D3K, TM7SF2, TMEM131L, TMEM25, TMEM74B, TP53BP1, TSC22D4, TSPAN8, TTC34, UNC119, USP34, VGLL1, VPS13B, WDR73, ZBTB18, ZCCHC2, ZFHX4, ZNF160, ZNF829, ZNHIT6

Down-regulated or lower (250):
MLF1 COX7C HGH1 SDHAF3 IL23A MICAL2 KIF23 GMFB AC002398.9 AEN SDCBP H2AZ2 SMAP2 PPTC7 BMI1 KCNAB2 MRPL42 ASAH2B MRPL16 SLC25A5 DBNDD2 RRP9 SEC14L1 DTX2 KHDRBS3
APEX1 CMTM3 CYB5R3 PEDS1 EI24 PLEK2 SS18 LIMS1 ZW10 DYNLT1 TGM2 SERTAD4 SLC43A1 PDHX SIRT1 PIGX ELK1 TMED5 ZDHHC12 RBSN ARL15 RP11-123K3.4 NUDCD3 FOXL1 ZNF385A
TXN CHRAC1 PGGT1B GLS2 PLAT FZD8 IL15RA UCP2 DLEU1 SH3GL3 ARL6IP6 SNX9 M6PR MRPS2 PRMT6 CRIP1 BTBD10 ARMC10 STAM ARHGAP19 RALBP1 NCOA1 CYBRD1 ORAI1 CHST11
PCNP GTF2H1 NUDT19 UBQLN4 CDCA4 GFPT2 MPP2 ATP2B4 TMEM109 TSPAN33 AFAP1L1 KLF16 KLK6 EFCAB14 E2F4 CETN3 TNS4 PIGH ADSS2 THOC7 SLC6A8 DDHD2 COX6B2 MEMO1 RAB31
FKBP1A ATG16L1 SNCB R3HDM1 STK38 NUDT15 YKT6 GK5 SNAI1 SUCLG1 CYCS ESRRA SH2D2A RASSF2 SMU1 MRPL18 RHOG CDA CRYBA2 MDM2 PLBD2 OXNAD1 ALDH1L2 MTMR6 VTI1B
GMPR DUSP2 ZCCHC24 LANCL1 EEF2KMT NECTIN1 CTSA BCAS2 CNOT11 MYEF2 TTC7A BTN2A1 ARSB LRRC40 FERMT1 DUSP9 POU5F1 AREG PPP2R5A CLDN12 GNPNAT1 COMMD10 TGFBR2 EXOC5 PXDN
BMAL2 IGFBP4 PPP1R12C HPS3 MZT1 GAL RNF157 CIAPIN1 PHF19 SMIM8 HCCS BTBD1 ELP4 CCDC6 POLR1F CYP2U1 RWDD2B MT2A NET1 TNFRSF21 SIRPA SFXN1 CCSER2 RUMY1 SCML1
SNTA1 CYC1 RFX8 ZWILCH RPA3 PPT1 PAK1 CSNK1G2 OTUD4 NRP2 TMEM97 MAP3K3 NHEJ1 TNS1 RP11-196G11.1 PSMB9 ITGAV CADM4 CRLF3 SLC15A4 SUMO2 VIM VSIG1 CASP7 SNPH
MAD2L2 MROH6 ARPP19 SSPN TSEN15 SLC31A2 G3BP1 MRPS15 MTMR1 CORO2B ABCE1 UBB CYB5R4 PFDN1 RP11-345J4.5 MSN RNASEH2B BZW2 COMMD2 PDE8B NSA2 GPR4 TMEM9B TMEM38B TAF4B
POPDC3 APOBEC3B N4BP2L1 SLC25A32 NEMP2 CCND1 SDHD YRDC RHPN2 EMB KARS1 FXN IFT56 COPS7A REEP4 COQ8A TBCEL ULBP3 EXOSC5 CCDC91 POLR2J SMIM3 GLO1 ATAD1 CDC42EP1
